Organism: Homo sapiens
Source: ChEA3 benchmark signatures
Content: genes that go down after a single transcription factor is knocked out, knocked down or overexpressed (GEO study)

Genes (312):
A1BG, ABCG5, ACER1, ACTL7B, ADAMTS10, ADAT2, ALKBH8, AMH, ANP32B, APAF1, APOL3, ARHGAP9, ARSK, ASB10, ASCL2, ASPG, ASS1, ATAD2, ATL1, B3GNT4, BTK, C5AR2, CA14, CA7, CACNA1A,
CALY, CAMK2B, CCDC180, CCDC82, CCL7, CCNE2, CCNP, CD27, CDH3, CDHR2, CDHR4, CDK2, CDKL1, CDX2, CELA2B, CFAP70, CH25H, CLDN9, CLMP, CLPSL2, CLUHP3, CNGB1, COIL, COL10A1, CPXM2,
CRB3, CRISPLD1, CRYM, CT55, CUBN, CXCL6, CXCL8, CYP21A2, CYP2D6, DBF4, DBR1, DCLRE1B, DEFB4A, DIRAS3, DNASE1, DPF1, DPPA2, DYNLT5, EIF2S2, ENTREP2, EPHA5-AS1, ERICH6, ESX1, F2RL1, FAM111B,
FAM209A, FAP, FBXL16, FFAR2, FGF16, FGF22, FIBIN, FOXA3, FOXE3, FOXP1, FTCDNL1, G6PC2, GARS1, GFI1B, GH1, GLT8D2, GPBAR1, GPR12, GPR142, GPR31, GPRIN2, GPX5, GUSBP10, GYS2, HAAO,
HABP4, HAPLN2, HBA2, HCAR2, HCCS, HHLA1, HMOX1, HMX1, HNRNPCL1, HSD17B6, HSPA13, IL13RA2, IL17C, IL36G, IL37, INHBE, INTS2, IPMK, IRGC, ITGA10, ITGA2B, ITLN2, IWS1, KCNH3, KCNK5,
KCNT1, KIAA1614, KIF14, KIRREL3-AS3, KIT, KRT13, KRTAP11-1, LAMP5, LCE3A, LCN1, LGALS4, LINC00029, LINC00526, LINC00621, LINC00656, LINC00691, LINC00847, LINGO4, LMTK3, LMX1A, LNPK, LRP8, LY6D, LY6G5B, LY6G6C,
LYVE1, MAL, MAPK6, MEIOB, MIR924HG, MPHOSPH6, MPP2, MROH2A, MTX3, MYBPH, MYL1, NAP1L3, NEFH, NEIL3, NEK7, NEURL1, NFE2L3, NFKBID, NKAPL, NKPD1, NLRP14, NMUR2, NOTUM, NPB, NPY4R,
NUCLEOLIN, NXF3, OASL, OLAH, OPN1MW, OPRD1, OR10R2, OR6K2, OR7E5P, OXTR, P2RX1, P2RY10, P2RY4, PAK6, PAX7, PBOV1, PCDHA1, PDCD4-AS1, PDE9A, PDZD4, PHLDB2, PI3, PLAC1, PLEKHN1, PLPPR1,
PNPLA5, PRCD, PRDM6, PRG3, PRPH, PRSS21, PRSS53, PSTPIP1, PTGDR, PTGES2-DT, PTX3, RAB1A, RAB42, RAMP1, RASGEF1C, RBP4, RCSD1, RDH16, RGS17, RGS22, RNF112, RNF113B, RNF148, RNF180, RRAGB,
RSPH6A, S100A5, SAMD10, SCOC, SCTR, SELENOV, SERPINF1, SET, SGO2, SIGLEC15, SKA1, SKAP1, SLC22A1, SLC24A1, SLC32A1, SLC5A11, SLC5A5, SLC6A5, SLIT1-AS1, SMN2, SMOC2, SNTG2, SPATA12, SPO11, SPRN,
SPTA1, SPTBN5, SPTLC3, SSC5D, SSTR5-AS1, SSX5, ST8SIA3, STAC2, SUPT16H, SYT2, TACR1, TBATA, TBX10, TCF19, TEDAR, TEKT2, TESMIN, TEX13B, TFAP2E, TFDP2, TIGD4, TINAG, TMEM105, TMEM106A, TMEM174,
TMEM200C, TMEM31, TMEM64, TMEM72, TMPRSS2, TNFRSF13C, TNFRSF18, TNNC1, TNNI1, TNNI3, TNR, TOP2A, TOX, TRAPPC2, TRIM66, TRIP6, TRMT61B, TRPM5, TTC19, TUBE1, UPF2, VCY, VN1R5, WASHC2EP, WDR76,
ZAN, ZBTB6, ZCCHC2, ZFP91, ZNF230, ZNF319, ZNF443, ZNF519, ZNF717, ZNF75A, ZNF804A, ZPR1P1

Experiment: FOXP1 KD HUMAN GSE32968 CREEDSID GENE 1809 DOWN
